# CPC010 VCAP 6H-medroxyprogesterone-10.0

Organism: Homo sapiens
Source: Enrichr library LINCS L1000 Chem Pert
Set type: genes differentially expressed after treatment with a drug or compound
Resource: https://clue.io/

Up-regulated or higher (28):
- ADH5 (alcohol dehydrogenase 5 (class III), chi polypeptide)
- ADRA2A (adrenoceptor alpha 2A)
- AMDHD2 (amidohydrolase domain containing 2)
- ANKRA2 (ankyrin repeat family A member 2)
- APBB2 (amyloid beta precursor protein binding family B member 2)
- APOE (apolipoprotein E)
- ATP11B (ATPase phospholipid transporting 11B (putative))
- BMAL1 (basic helix-loop-helix ARNT like 1)
- CCR1 (C-C motif chemokine receptor 1)
- CD8B (CD8 subunit beta)
- CYLD (CYLD lysine 63 deubiquitinase)
- CYTH1 (cytohesin 1)
- DDIT4 (DNA damage inducible transcript 4)
- DSG2 (desmoglein 2)
- EPS15 (epidermal growth factor receptor pathway substrate 15)
- FERMT2 (FERM domain containing kindlin 2)
- GAR1 (GAR1 ribonucleoprotein)
- GOLGA2 (golgin A2)
- INVS (inversin)
- ISOC1 (isochorismatase domain containing 1)
- JPT2 (Jupiter microtubule associated homolog 2)
- LDLRAP1 (low density lipoprotein receptor adaptor protein 1)
- NAXD (NAD(P)HX dehydratase)
- RNF34 (ring finger protein 34)
- SHTN1 (shootin 1)
- SORBS3 (sorbin and SH3 domain containing 3)
- ZNF586 (zinc finger protein 586)
- ZXDC (ZXD family zinc finger C)

Down-regulated or lower (15):
- SNHG20 (small nucleolar RNA host gene 20)
- AKT1 (AKT serine/threonine kinase 1)
- CHMP6 (charged multivesicular body protein 6)
- TCEA2 (transcription elongation factor A2)
- FZD1 (frizzled class receptor 1)
- NALF2 (NALCN channel auxiliary factor 2)
- BUB1 (BUB1 mitotic checkpoint serine/threonine kinase)
- PRR5 (proline rich 5)
- SMNDC1 (survival motor neuron domain containing 1)
- PSMG1 (proteasome assembly chaperone 1)
- DDX4 (DEAD-box helicase 4)
- CDKN2D (cyclin dependent kinase inhibitor 2D)
- COPB2 (coat protein complex I subunit beta 2)
- HLA-DRA (major histocompatibility complex, class II, DR alpha)
- DLGAP1 (DLG associated protein 1)
